Set: Mouse retina 4 months vs 10 months GSE33674 aging:304
Species: Mus musculus
Database: Enrichr library Aging Perturbations from GEO
Study: GSE33674
Set type: genes differentially expressed between older and younger samples
Resource: http://www.ncbi.nlm.nih.gov/geo/

Up-regulated or higher (254):
Pkdrej Pde9a Grid1 Cnn2 Drd1 Lyz1 Npas4 Ucp2 H1f2 Sod3 Fbxo44 C2ORF47 Pcdh7 Lias Midn Sned1 Crhbp Kctd6 Ddx3x Slc35a3 Stxbp6 Chst9 Foxg1 Hnrnpc Slc20a2
Fam107a Lrat Plk2 Lbx1 Angptl2 Scoc Slc39a12 Gpr158 Gpr3 B3gnt2 Frmd6 Olfml2a KIF4A Gabarapl2 Magoh Egr1 Ubox5 Commd9 Kpna3 Bmp7 Stmn4 Lrrc8d Gpx2 Cirbp Slc16a12
Or51f2 Matn2 Oxtr Ets2 Fbn1 Pnpla2 Clic6 Btf3l4 Mrpl1 Rasl11b Rhoj Fbln1 Or14j1 Cldn2 Igfbp4 Niban1 Nsun3 Nid2 Gpx3 Chic2 Slc7a1 Tnfrsf12a Gpr151 Gpr50 Fhl2
Dcn Gpnmb Lrrc58 Abcd2 Gja1 Rwdd3 Insig1 Mpp3 Per1 Armcx5 Plat Slc6a13 Ldlr Cltrn Morf4l1 Etf1 Ghrl Ak5 C16ORF59 Egr3 Ermn Ufsp1 Timp3 Bivm Tyrp1
Atp1a2 Maob Ednrb Grem1 Hlcs Rbm7 Cdkn1a Fabp4 Abca1 Retreg1 Cd164 Txndc9 Ier2 Tyr Angptl4 Polr2h Ca12 Ogn Six2 Atp5po Or6b3 Or8a1 Zc3h6 Or10a5 Scx
Or2d2 Fbln5 Edn1 Optc Rbm11 Bag3 Id2 Klf10 Tceal8 Gadd45a Bace2 Vcan Lgals4 Slc19a2 Pde1a Rarres2 Cetn3 Neurog1 Gpsm2 Nanos2 Pcdha1 Thbs1 Abhd2 Scd1 Igfals
Ltbp2 Or6x1 Pigm Dsg1a Zik1 Fos Cd36 Txnip Sfrp1 Ankrd49 Slc26a4 Nr4a3 Trhr Ascl2 Col18a1 Dio2 Rgr Hs6st2 Gabrg3 Mcm2 Ahcy Adamts1 Junb Stra6 Egr2
Zfp36 Lcn2 Spc25 Bcl2l10 Actb Rb1 Mfap4 Nr4a1 Rdh5 Wapl Eif4a3 Ly6g5b Slc22a8 Gab2 Sub1 Rbp4 H2af-ps2 Ptgds Klf17 Dct Coq10b Fstl1 Tnfsf18 Myo1e Slc25a16
Fgfr2 Nhlrc3 Pou4f3 Islr Nhsl1 Sord Stard6 Slc16a14 Slc13a4 Cldn1 Gpc4 Mcam Rps27l Fkbp5 Arih2 Mme Snrpb2 F5 Oca2 Serpine1 Rpe65 Rplp0 Slc7a11 Tc2n Perp
Fzd6 Or5k3 Il22 Rfc5 Lmcd1 Slc26a2 Spsb1 Lmna Pmp22 Ell2 Inpp5f Hsd17b7 Nog Or5a1 Cyth3 Prkab1 Slc4a4 Rpl4 Bmp2 Papss2 OR1S1 Best2 Or2at4 Ch25h Jph1
Skp1 Podn EIF2S3 Gpbar1

Down-regulated or lower (346):
Abcg4, Abi3, Abra, Acer2, Acp6, Actr6, Actrt1, Airim, Akirin2, Akr1e1, Aldh18a1, Als2, Angel1, Ankrd27, Ankrd33, Antxr2, Apaf1, Apex2, Aplf, Apoo, Arap1, Arg2, Arhgdib, Arid3b, Arl6,
Ascc3, Asf1b, Atf6b, Aven, Banp, Baz1b, Bbs12, Bbs7, Bcs1l, Bmp15, Bms1, Btc, C11ORF30, C12ORF29, C14ORF93, C16ORF46, C1galt1c1, C1qa, C2ORF43, C2ORF44, C7ORF49, Caprin1, Casp7, Ccdc66, Cckbr,
Cd320, Cd5l, Cd84, Cdc7, Cdh20, Cdk2ap2, Cdk6, Cdkl2, Cdr2, Cep250, Cep97, Chd7, Chl1, Chodl, Chordc1, Chrna5, Chrnb4, Ciao1, Clca1, Clk1, Cnga3, Cog4, Cog6, Col15a1, Colgalt1,
Cpap, Creld2, Crocc, Cryzl1, Cth, Ctss, Cxcl13, Dcun1d2, Ddx10, Ddx3y, Dhx29, Crp, Dnajb2, Dnajc17, Dpagt1, Dppa4, Dusp19, Dync2li1, Eef1akmt1, Elovl7, Ermap, Ethe1, Eya1, Fabp5, Fam114a2,
Fam161b, Fam98a, Fancg, Farp2, Fbxl19, Fcer1g, Fgd4, Fignl1, Ftsj3, Fyb1, Galnt7, Gbf1, Gbp2, Gbp4, Gbp6, Ggct, Gngt1, Gpr152, Gpr34, Gpr37l1, Gpt2, Gtf2e2, Gys1, H2az2, H3c8,
Heatr5a, Heatr5b, Hexa, Hk2, Hltf, Hs3st3b1, Hsd17b2, Hspa5, Hsph1, Ifit1bl2, Ift122, Ift172, Ift74, Ift80, Igsf9, Il1a, Il9, Impg1, Rif1, Ipo9, Irf3, Irf9, Itgam, Katnal2, Katnip,
Kcnv2, KIAA0020, KIAA0101, KIAA0226, Klhl18, Klhl38, Klhl4, Laptm5, Las1l, Lilrb4a, Lima1, Lman2l, LOC100505841, Lrit2, Ltv1, Ly86, Lyst, MAGEA11, Map3k12, Mcf2, Mcm7, Mdc1, Med11, Med20, Mettl3,
Mfn1, Mkks, Mlh3, Mon2, Moxd1, Mphosph8, Mrpl27, Mrps25, Mthfd2, Mtrex, Mtrf1l, Ncbp2, Nfxl1, Nfya, Nin, Nmbr, Nme6, Nop16, Npl, Npm3, Nrarp, Nudt5, Nvl, Nxnl1, Nxnl2,
Or11h4, OR14C36, OR1L6, OR2T4, Or5b12, Or5b21, Or5d18, Or9i1, Osgep, Otos, Oxct1, Oxsr1, P2ry13, P4ha1, Parp1, Parp14, Parvb, Pcdhb16, Pcgf5, Pde6d, Pdia4, Pdia6, Pgap6, Phf8, Plaat1,
Pml, Polr1a, Pomt2, Pot1a, Pou3f4, Ppp1r3b, Pprc1, Prdm1, Prdm9, Prelp, Prmt8, Prpf38b, Prr11, Prtg, Psmc3ip, Psmg1, Pter, Racgap1, Rad50, Rbbp5, Rbm10, Rbm41, Rbm5, Rd3, Rdh12,
Recql5, Rerg, Rfwd3, Rgl3, Riox2, Rmnd1, Rnf213, Rnpep, Rp1l1, Rpe, Rpgrip1l, Rpl14, Rpp38, Rps13, Rspo2, Ruvbl1, Ruvbl2, Rwdd2b, S100a6, S1pr3, Sarm1, Sdf2l1, Sec14l2, Sec61b, Selenok,
Senp8, Serac1, Serping1, Sfpq, Sh3bp1, Slc15a4, Slc16a3, Slc1a7, Slc26a6, Slc38a9, Smc1a, Smc2, Smug1, Snapc5, Snupn, Snx16, Sptlc2, Stat1, Stat2, Stxbp4, Suv39h2, Taf6l, Tars2, TAS2R14, Tbc1d22b,
Tbc1d8b, Tdrd7, Tex10, Tfb1m, Timp1, Tk1, Tktl1, Tmem107, Tmem143, Tmem177, Tmem205, Tnfsf12, Tph1, Tra2a, Trps1, Tsen2, TTC30A, Ttll1, Tubd1, Tyrobp, Uba6, Ube2l6, Ubqln4, Ubxn2b, Uckl1,
Ucn3, Uhrf2, Umps, Usp21, Utp20, Utp6, Uxt, Wwc1, Xbp1, Zbtb26, Zbtb40, Zdhhc12, Zfp260, Zfp322a, Zfp691, Zfp82, Zmym1, ZNF180, ZNF420, ZNF443, ZNF454
